Prmt5 Modulates Splicing Hematopoietic GSE116674 1
Mus musculus, Enrichr library RNAseq Automatic GEO Signatures Mouse

Study: GSE116674
Set type: genes differentially expressed between conditions of a GEO RNA-seq study

Up-regulated or higher (250):
Sox18, Metrnl, Nfkb2, Rbp2, Dhx35, Fam20a, Ect2, Ercc5, Kcnj8, Armcx4, Spry4, Ric3, Cpt1c, Postn, Lpcat4, Gm18959, Orc4, Pgam2, Perp, Hdac9, Procr, Ptpn7, Adamts10, Anxa6, Dlg4,
Csnk1g1, Loricrin, Zcchc12, Ddx46, Zfp365, Pdp1, Prpf39, Tshz2, Slc37a3, Tdg, Zmat3, Padi3, Ttyh2, Uap1, Klhl23, Gas6, Osbpl10, Kcnh2, Sh2b3, Ncoa7, Cdh17, Etv4, Fus, Tjp1, Sh3gl3,
Nkx1-1, Zdhhc15, Chd3, Usp16, Wnt6, Phlda3, Psrc1, Ly9, Wdr59, Hspa9, Itpripl1, Prpf3, Synm, Il18rap, Slc19a2, Gdf15, Krt80, Rhbdf2, Cdk17, Gask1b, Gm38356, Nab2, Neu1, Mn1, Dusp6,
Fkbp1a, Bbc3, Nox1, Cpt1a, Stxbp6, Dusp5, Myadm, Bok, Ccm2l, Tspan2, Rasip1, Ramp2, Ednra, Gramd1a, Gpm6a, Chga, Sack1b, Lgals1, Mab21l3, Fat1, Pik3c2b, Fxyd4, Lmo1, Ddias, Etv5,
Ppp1r18, Rem1, Chst2, Uspl1, Rps27l, Phf20l1, Paxbp1, Gtse1, Tmem121, Tspan7, Entpd5, Spata9, Afap1l2, Rev1, Trp53inp1, Eda2r, Galnt3, Pkm, Cd276, Mcmbp, Scn3b, Acot1, Gem, Mtfmt, Tnfsf4,
Gch1, Gm11839, Ampd2, Cox4i2, Tektip1, Prmt1, Dnmt3b, Cnn3, Raet1d, Enoph1, Ass1, Ano3, D630023F18Rik, Lins1, Clpb, Ube2q1, Rcc1l, Hmga1, Pald1, Coro1a, Tob1, Epha2, Nlrp1a, Fabp4, Bspry,
Gba2, Tmc8, Nek6, Sesn2, Unc5d, GM21958, Acat3, Acoxl, Bax, C2cd4b, Gja1, Prkd2, Sulf2, Gm7666, Catsperg2, Ddit4l, Mettl16, Mybl1, Hps3, Serpina3f, Adgrl4, Aen, Etv3, Insyn1, Ccng1,
Pnp2, Cdkn1a, Plk2, Brwd1, Hspa4, Sh2d4b, Dmwd, Selenoo, Cdc34, Slc35g3, Palld, Smndc1, Phf21b, Hbb-bt, Slc25a28, Lif, Inka2, Pltp, Gm17022, Csnk2a2, Elfn1, Ahnak2, Fbxo36, Egr1, Tnfrsf10b,
Fchsd2, Yme1l1, Cstf2t, Ccnd1, Acaa1b, Adat3, Tstd1, Tbkbp1, Tenm4, Ddx4, Lcp1, Hmcn2, Slc5a3, Tmem144, Fam131a, Grap, St14, Exoc4, Tnfrsf11a, Camk2d, Iqcg, Prpf38b, Jag1, Pgam1, Srek1,
Ak1, Arih2, Mapk11, Txnl4a, Arhgef5, Shisa8, Klhdc4, Rapgef3, P2rx7, Pcdhb19, Dglucy, Atg16l2, Map9, Zfp408, Spag17, Dusp4, Bmpr1a, Cpne1, Svop, Tcirg1, Hinfp, Rnase10, Twf1, Dis3, Bcam

Down-regulated or lower (250):
0610009L18Rik, 2810408A11Rik, 3000002C10Rik, Abca4, Abcb4, Abcg3, Ache, Acsl3, Acss1, Adamtsl5, Agbl3, Agtrap, Aldh1l1, Aldh6a1, Aldoc, Amdhd2, Amigo2, Ankle1, Antkmt, Anxa9, Ap3b1, Arhgef28, Arsa, Art4, Aspg,
Atoh8, Atp6v1g2, Blvrb, Brme1, C1qtnf12, Calhm2, Calr3, Capn3, Catsperg1, Cc2d2b, Ccdc136, Ccdc138, Ccdc60, Cd46, Cdk10, Cenpc1, Cercam, Cfap300, Cfap74, Cfap96, Clec9a, Clic5, Cmc4, Cntd1, Col11a1,
Coq8a, Creg1, Csad, Ctsa, Ctse, Ctsf, Ctso, Cyb5d2, Cyp2d22, Cyp4f13, Dcaf12l1, Dcaf17, Dipk2a, Dixdc1, Dnah1, Dnase1l1, Dpf1, Dus2, Duxf5, Efcc1, Eml2, Epdr1, Erdr1x, Ero1b, Fahd2a,
Fam110c, Fam3a, Fdxr, Flad1, Fn3k, Fuz, Gamt, Gas2, Gata1, Gm12258, GM43518, Gm6085, Gmppa, Gng7, Gp5, Gpc3, Grm1, Gsap, Guf1, H2-D1, H2-K1, H2-Q5, H2-Q6, H2-Q7, H2-T22,
H2-T23, Hacl1, Haghl, Hemgn, Hook2, Hsd3b7, Hspa2, Hyi, Icam4, Iqank1, Itga2b, Izumo4, Klf1, Krabd5, Lcn12, Ldhd, Liph, Lrrc36, Lrrc61, Lyrm9, Macrod1, Matk, Mettl26, Mfsd2b, Mims2,
Mmp28, Mmrn1, Mpl, Mrm1, Mroh7, Msantd1, Msh5, Mterf1b, Mturn, Muc13, Mvk, Myo15a, Myom1, Naga, Naxd, Neb, Nmnat3, Noxa1, Noxo1, Nqo1, Nsun4, Or6p1, Os9, Ostm1, Otub2,
Otud1, P2rx1, P2ry1, Padi2, Paqr5, Pbx1, Pcmtd2, Pde10a, Pgghg, Pheta2, Pik3ip1, Pkn3, Plcb1, Plpp5, Plscr4, Pnck, Ppcdc, Prmt5, Prodh, Proser2, Prss36, Ptpro, Pts, Pycr1, R3hdm4,
Rab27b, Rab37, Rabgap1l, Rad52, Rapsn, Rcvrn, Recql, Rhag, Rnaseh2c, RP24-77E13.10, Rsph3b, Sapcd1, Saxo6, Sbsn, Sdf2l1, Selenbp1, Sfxn3, Shisa9, Slc14a1, Slc15a2, Slc18a2, Slc25a1, Slc2a8, Slc7a4, Smim24,
Snx32, Soat2, Sox6, Spata24, Spns3, Spo11, Stom, Syngr4, Syt3, Tango2, Tcf19, Tcta, Tesmin, Tfcp2, Tgm5, Tha1, Tle6, Tmem140, Tmem220, Tmem35b, Tmie, Tpcn1, Tpk1, Tprg1l, Traf3ip3,
Trav13-5, Trbv13-2, Treml1, Trim47, Trnau1ap, Tspan33, Tspo2, Ttc41, Ttll10, Ubash3a, Vsig10l, Vwa1, Ydjc, Zbtb16, Zbtb20, Zc3h6, Zcwpw1, Zdhhc24, Zfp354b, Zfp414, Zfp438, Zfp784, Zfp94, Zkscan4, Zranb2
